Gene set: LPAR5 knockdown 96h PC3
Species: Homo sapiens
Database: Enrichr library L1000 Kinase and GPCR Perturbations
Set type: genes differentially expressed after knockdown, knockout, mutation or overexpression of the named gene
Resource: https://clue.io/

Up-regulated or higher (300):
AAK1, ABCA2, ABI3BP, ACTL6B, ADAM11, ADAMTS7, ADGRF1, ADGRL3, ADRB3, ADSS2, AGTPBP1, AK1, ALOX12P2, ALOX15, AMBRA1, AMN, ANGEL1, ANKRD11, AP3M2, ARHGEF38, ARID5B, B3GNT3, BAZ2A, BMP3, BSDC1,
BTBD8, BTN2A1, C12orf43, C13ORF41, C1orf116, C3orf36, CACNA1I, CAMK1G, CAMK2A, CASKIN2, CBLB, CBLIF, CBX7, CCDC57, CCDC70, CCDC87, CCL2, CCNG2, CD300A, CD38, CD7, CDH9, CEACAM4, CFB, CHAT,
CNPPD1, CNPY3, COPE, CPLX2, CRELD2, CROCC, CRYGA, CSNK1D, CST8, CTSD, CXXC4, CYP4F11, CYTIP, DENND6B, DGAT1, DGKG, DLX2, DNAJB2, DNM2, DRC11, DRD4, DTNB, DYM, ECHDC3, EDA,
EIF1AY, ERICH1, ESR2, EXTL1, FABP2, FAM13A, FAM153A, FBXL4, FER1L4, FGF23, FLCN, FOXO3, FSTL4, FTH1P5, GABRB2, GABRB3, GABRQ, GATAD2A, GBF1, GDF11, GFI1, GFRA2, GFRA4, GJA8, GML,
GPR12, GPR157, GRIN1, GRM3, GRM8, GSDMD, GSR, GTPBP1, GTPBP2, H3C12, H3C2, HAND2, HCFC1R1, HDLBP, HHIPL2, HINFP, HIPK1, HLA-B, HMGCS1, HOXC13, HSD17B7, ICAM3, IDUA, IER3IP1, IFNW1,
IGKC, IGKV1-5, IRF2BP1, JMJD6, JRKL, KATNIP, KCNA1, KCNC1, KCND1, KCNH1, KCNJ10, KCNJ5, KDM4B, KDM5D, KEAP1, KIAA1614, KLF17P1, KRT4, LARP7, LGI2, LHX2, LIMK2, LINC00652, LOC100093698, LOC100130741,
LOC100272228, LOC729164, LRRFIP1, LRRK1, LYN, MACIR, MACROH2A2, MAF, MINK1, MISP, MKNK1, MNT, MOGAT2, MROH7, MRPL41, MRPL52, MTNR1A, MVP, MYL10, MYL12B, NAT8, NDUFS8, NLGN3, NNAT, NOTCH1,
NPFFR1, NPHP1, NPRL3, NRAS, NSD3, NTRK1, NUDT7, NXF2, OGA, OPRPN, PADI2, PALLD, PAX7, PCDHGA8, PDGFA, PHF3, PIGZ, PJA1, PLA2G6, PLAAT2, PLEKHA6, PLP2, POLQ, POMT1, POR,
PPIL6, PPP1CA, PPP1R2C, PPP6R2, PRDX2, PRKAR1B, PRKCG, PRPS1L1, PSMB9, PTPRR, RAB31, RAP1GDS1, RASAL2, RBM15B, RCE1, RGS6, RGS7, RNF114, RPL10, RPL10A, RPL17, RPL7A, RPLP2, RPS6KA6, RSPH6A,
SBF1, SCAF11, SCN10A, SCO2, SDHAP1, SDHD, SH2D3A, SH3BP2, SH3TC2, SLC10A2, SLC12A5, SLC19A4P, SLC24A2, SLC28A1, SLC39A4, SLC7A4, SMAD4, SMARCA5, SMCP, SNAPC2, SQSTM1, SRSF4, SSTR2, STAM, STC1,
STK25, STK38, SUSD6, TACR1, TAPBP, TAS2R4, TCF7, TCP1, TDG, TFAP2A, TLE5, TM4SF5, TNIP2, TNK2, TNNI3K, TRAPPC10, TRIB2, TRIM15, TRIM17, TRIM31, TRIM62, TSR1, TTLL12, TTPAL, TUBB4A,
TYMP, UNKL, UPK1A, UTY, VAMP5, VEGFA, VGLL1, VPS53, WDR45, WDTC1, WSCD1, WSCD2, WT1-AS, ZC3H3, ZFP2, ZIM2, ZNF117, ZNF334, ZNF358, ZNF391, ZNF550, ZNF76, ZNF768, ZNF787, ZZEF1

Down-regulated or lower (300):
CLEC4E, PISD, NR2F2, EIF2B2, SLC25A31, NRF1, MMP27, TMEM50A, BAIAP2L2, SEPHS2, AKAP3, EEA1, STK16, RACGAP1, KPNB1, KRT35, C22orf31, CDC25C, KCNQ4, OR2F2, MAGEB1, CASP8, CHAF1A, SLC6A2, ENG,
MATN4, SCTR, SCNN1D, RPS2, DNAJC8, INO80B, EXTL2, SOX4, UBA3, PAPOLB, PRKAG2, WNT16, IRX4, CUL3, FOXL1, HNF1A, MRPS14, ACAP2, SYNJ2BP, CRHR2, DPF3, ZNRF4, RFC4, TSBP1, ASPM,
PPM1G, DNMT3L, SLC35H1, GFRA1, CYP20A1, SRSF2, LPAL2, ENOPH1, OR5I1, PRSS1, C1QL1, TROAP, TBKBP1, CLDND1, MSH4, DIAPH2-AS1, KCNK7, NFATC4, PTTG2, SLC17A1, ERCC6L, PMPCA, ZNF510, MORC1, TMEM87A,
HSDL2, PRKN, SNRNP200, GYG1, GPR107, KIF22, FHL2, LINS1, NFYC, SMUG1, MAPKAPK5-AS1, METTL4, UPF3A, SLC35B1, ZDHHC6, RPL41, TAF6L, CCDC22, NCKIPSD, FOXE3, ZNF668, FXN, GAB1, PPP2R3C, TLR6,
RPS2P45, ALDH8A1, UBE4B, CELA3A, ANXA3, PHF7, TRPC6, PPP4R2, ORC2, ARMC8, CREBBP, UBR7, EEF1A1, NRG2, HRG, EIF5B, RPRD1A, MCM3AP, MAP1S, MOS, IPO9, B4GALT4, NUP85, ARFIP1, OR7A10,
DUSP12, NEU2, DHFR, GRTP1, RPA2, APPL1, SLC2A2, WDCP, PRSS23, KIF2C, RPS18, GEMIN2, GRB14, CAD, JPT2, NKIRAS2, MYBL1, FBXO5, CISH, SERPINB9, TYW1, FANCI, DSC1, A1CF, IL22RA1,
KIAA1549L, RFWD3, XYLB, RRH, TMEM238L, CYP2R1, ZNF214, ABCG4, ZFYVE21, STAM2, MRPS12, GPKOW, CALM2, LIMD1, IFNA10, FAF1, COMMD4, ANP32CP, METTL17, RPS29, KRTAP9-9, ADRA1A, SOX30, LOC100127886, MACF1,
ROR1, PSMD2, UBE3A, SERPINA4, RANGRF, TXNRD2, COPS7B, TXNRD1, MCF2L2, SCN2B, DCAF15, ANKRD7, PA2G4, LCAT, CDC14A, U2SURP, MTR, SHLD2, MUC8, CUL4A, CLCC1, GJA3, SF3A3, STRA6, SOCS2,
MED9, CDCA3, SLC5A5, ATP8A2, ADRA1B, FAM120A, E2F1, PLGRKT, CLEC11A, WASHC4, SMC2, CEP63, WDR4, RPS23, FASTKD2, TIPIN, MLH1, SCRT1, MTMR4, RPL23A, PIWIL2, MTHFR, TEX10, SMG6, SGF29,
IFRD1, NEDD8, POLR2K, LBR, MAP3K14, ZNF343, ADCY10, REPIN1, IL22, USP49, DIABLO, BCAS3, TRPM3, RPLP0, CHST11, RP2, SYT5, STIL, FLT3LG, ZNF263, LOC1720, CRADD, IL36G, RRP15, AHSG,
KLF3-AS1, G3BP2, SLC15A1, RCAN3, P2RY10, HMGB1, UBE3C, SEPTIN4, TSN, SSNA1, MAPK8IP1, NELL1, NEK7, SHCBP1L, MTMR7, SPO11, PKMYT1, SSTR1, MAGEC2, ADSL, ZNF267, WRAP73, MED16, LIMA1, NSUN7,
CHRD, RANBP1, PRKCA, LINC00837, RFC5, GDF9, KRIT1, TRAM2, PLG, HUWE1, TAS2R7, PPP2R5A, SMYD2, PIK3R4, NACA2, CT62, COQ7, GPR68, LANCL1, FANCA, DCTN5, ANAPC13, MCFD2, SMC1A, COL1A1
